Gene set: GSE114883 0 V 4 ROMIDEPSIN HUMAN
Species: Homo sapiens
Database: Enrichr library RummaGEO DrugPerturbations 2025
Study: GSE114883
Set type: genes differentially expressed after treatment with a drug or compound
Resource: https://rummageo.com/

Up-regulated or higher (909):
AAGAB, ABCB1, ABCG1, ABCG4, ABHD17B, ABHD6, ABI2, ACHE, ACO1, ACOXL, ACRBP, ACSL1, ADA, ADAM15, ADAM9, ADAMTS6, ADGRB2, ADGRL1, ADM, ADO, AGPAT1, AGRN, AHNAK2, AIG1, AJUBA,
AK7, ALDH4A1, ALDOC, ALOXE3, AMOT, ANKMY2, ANKRD13B, ANKRD27, ANKRD33B, ANKRD34A, ANKRD42, ANKRD50, ANKRD54, ANKRD6, ANKRD9, ANO10, AP2S1, AP3M2, APLP1, APLP2, APOBEC4, APPL1, ARG2, ARHGAP33, ARHGAP35,
ARHGAP9, ARID3A, ARL13B, ARL3, ARL6, ARL6IP6, ARMCX2, ASAH1, ASAP3, ASMTL, ASPHD2, ATG2A, ATG4A, ATOSB, ATOX1, ATP1B1, ATP1B3, ATP23, ATP5MC3, ATP6AP2, ATP6V0A1, ATP6V0B, ATP6V0D1, ATP6V0E1, ATP6V1A,
ATP7B, AZIN1, AZIN2, B3GALNT2, B3GNT2, B4GALNT1, B4GALT5, BAMBI, BARD1, BAZ2A, BBS12, BCL2L11, BCL6, BCORL1, BEX5, BMF, BNIP3, BNIP3L, BPHL, BRD3OS, BRI3BP, BTG3, C12orf75, C17orf107, C1orf198,
C1orf35, C1QL1, C20orf96, C4orf33, C4orf46, CACFD1, CACNB3, CADM4, CALM3, CALY, CAMSAP2, CAPN5, CASTOR1, CASTOR2, CAVIN1, CBX1, CBX6, CCDC110, CCDC112, CCDC171, CCDC183, CCDC184, CCDC28B, CCDC74A, CCDC74B,
CCDC88A, CCNB1IP1, CCND1, CCNE1, CCNF, CCNG2, CCP110, CD74, CDC37, CDC42EP4, CDH24, CDK2, CDK2AP2, CDKL2, CDKL5, CDKN1C, CDKN2C, CDKN3, CDON, CDR2L, CEP170, CEP78, CEP97, CERCAM, CFAP119,
CFAP43, CGB7, CGN, CHD9, CHEK2, CHIT1, CHKA, CHML, CHORDC1, CHPF, CHRNE, CHST2, CHSY1, CKAP2, CLBA1, CLDN12, CLDN7, CLIC4, CLIP2, CLSTN3, CLTCL1, CMC2, CMTM4, CNNM4, CNOT12,
COASY, COL1A1, CORO1C, CORO6, CPEB3, CPEB4, CPNE3, CPSF4, CPT1C, CRACR2B, CRAMP1, CREB3L4, CREG1, CTIF, CTNNAL1, CTSA, CTTNBP2NL, CXADR, CXCL16, CYB5R1, CYFIP2, CYP2R1, CYP2U1, CYSTM1, CYTH3,
DACT3, DAD1, DCDC1, DCLRE1B, DCUN1D3, DCUN1D4, DDAH2, DDIT3, DENND2C, DENND3, DEPDC7, DGCR6L, DHCR7, DHDH, DIXDC1, DLL1, DMXL1, DNAAF9, DNAI1, DNAJB5, DNAJC28, DNM1, DNM3, DOCK4, DOK4,
DONSON, DOP1A, DPF3, DPH3, DPYSL2, DRC10, DSEL, DSTN, DTX4, DUSP10, DUSP8, DVL2, DYNC2H1, DYNLL2, DYRK3, ECHS1, EEF1A2, EEIG2, EFNA3, EFNA4, EFNB1, EFNB2, EGR2, EHD4, ELL2,
ELMO2, ELOVL3, ELOVL5, EMC9, EML4, EML6, ENAH, ENKD1, ENPP2, EPB41L2, EPOP, ESPL1, ETHE1, ETV2, EVI5L, EXTL1, EXTL2, EZH2, F11R, FABP5, FAH, FAHD1, FAM131A, FAM184A, FAM199X,
FAM220A, FAM234A, FAM89B, FANCG, FARP2, FBXO31, FBXO36, FBXO48, FER, FGD6, FGF11, FGF9, FGFRL1, FIGNL1, FKBP14, FKBP7, FKBPL, FNBP1L, FNDC11, FOXP4, FRMD5, FRMD6, FSCN1, FUT5, FXYD7,
FZD5, FZD7, GABARAPL1, GABARAPL2, GABBR1, GALE, GAN, GAPDH, GBP5, GCA, GCNT1, GDE1, GDF11, GET1, GGACT, GGH, GIPC1, GIPR, GJC2, GLO1, GLRX, GM2A, GMNN, GNS, GOLGA6L9,
GPC1, GPC2, GPN3, GPR153, GPRIN1, GPSM2, GRHL1, GRK4, GRN, GVQW3, H1-1, H1-5, H2AC11, H2AC14, H2AJ, H2BC13, H2BC14, H2BC15, H2BC17, H2BC26, H2BC4, H2BC9, H3-3B, H3C7, H4C15,
HCFC1R1, HDAC1, HDAC3, HDGFL2, HDIP1, HERC5, HES6, HES7, HEY2, HIF1A, HIGD1A, HILPDA, HIP1, HLA-DMA, HLA-DMB, HOMER1, HOMER2, HOOK2, HPX, HS2ST1, HSD17B8, HSF2, HSPA2, HTATSF1, HYAL2,
HYCC1, HYCC2, ICAM5, IDH1, IER3, IFI27, IFI27L1, IFI30, IFT43, IFT56, IFT88, IGBP1C, IKBIP, IMPA2, INAFM2, ING3, INKA1, INPP5K, IPMK, IQUB, IRF6, IRGM, IRGQ, ITIH3, ITM2C,
ITPR1, ITSN1, JADE3, JAKMIP3, JARID2, JPT1, JUP, KAZALD1, KBTBD8, KCNIP2, KCTD21, KDM1A, KDM1B, KDM5B, KHDRBS3, KHK, KIAA0408, KIAA0513, KIAA0930, KIAA1958, KIF20B, KIF3A, KIF5A, KIF5C, KIFC2,
KLC3, KLF10, KLHL25, KLHL8, KLLN, KPNA2, KREMEN2, L2HGDH, LACTB, LAMP2, LAPTM4B, LCA5L, LDLR, LGALS1, LGMN, LLGL1, LMLN, LMTK3, LOC102724023, LPCAT3, LPIN1, LRRC1, LRRC42, LRTM3, LSM2,
LUZP1, LYPD3, LYRM7, LYST, LZTS3, MACIR, MAD2L2, MAFF, MAGI3, MAGT1, MAML3, MAMLD1, MAN1A1, MAOA, MAP3K21, MAP3K8, MAP3K9, MAP4, MAPKAPK2, MAPRE2, MAPRE3, MARCKSL1, MATCAP1, MBOAT2, MBOAT7,
MCAM, MCOLN1, MDH1, MDH1B, MEGF9, METRNL, MEX3A, MEX3B, MEX3D, MFAP3L, MFN1, MIA3, MISP3, MMD, MMP15, MNMIP1, MORF4L2, MPC1, MPC2, MPIG6B, MPP2, MPV17L2, MPZL1, MRPL55, MSRB1,
MT2A, MTCL1, MTCL3, MTFR1L, MTHFR, MYCBP, MYL6, MYL6B, MYO1A, MYO1E, MYORG, N4BP3, NAA40, NAB2, NABP1, NACC1, NAGS, NAMPT, NAPSA, NATD1, NAV2, NBEAL1, NBPF14, NCAPD2, NDRG4,
NDUFA2, NDUFB3, NECTIN1, NECTIN2, NECTIN3, NEDD4L, NEDD8, NEK1, NEO1, NFIA, NFIL3, NFKB2, NFKBIE, NGFR, NIBAN2, NIPAL1, NIT1, NKIRAS1, NLGN2, NLN, NOP9, NOTCH2, NPHP4, NPTN, NR4A1,
NR4A2, NR4A3, NR6A1, NRGN, NRIP3, NRM, NRSN2, NRTN, NSD2, NT5M, NTNG2, NUSAP1, NXN, OAS1, OAT, OCRL, ODAD4, ORMDL3, OSBPL6, OTUD7B, PAFAH1B3, PAPSS1, PAQR4, PAXIP1, PCDH1,
PCMT1, PCOLCE, PDLIM7, PDXP, PDZD4, PDZD7, PEAK1, PEG10, PELI3, PEX5, PFKFB2, PFKFB4, PFKM, PGAP1, PGK1, PGM2L1, PHF13, PHF6, PHKG2, PHLPP1, PI4K2A, PIK3R2, PILRA, PIP5KL1, PITPNA,
PJA1, PKIG, PKM, PLA2G12A, PLA2G15, PLCB3, PLCD3, PLCXD2, PLEKHA8, PLEKHB2, PLEKHG2, PLEKHH3, PLEKHO2, PLS1, PLTP, PLXNA1, PLXNA2, PLXNA3, PMEPA1, POLG2, POU2F1, POU4F1, PPA1, PPARA, PPFIA3,
PPFIA4, PPFIBP1, PPM1J, PPME1, PPP1R14B, PPP2R5B, PPP4R4, PPY, PRADC1, PRCP, PRDX4, PRKAR2B, PRKCA, PRPF40B, PRRT2, PRRT3, PSENEN, PSMC4, PSME2, PSMG1, PSRC1, PTCH1, PTK2, PTPN12, PTTG1,
PXK, QKI, RAB11FIP5, RAB20, RAB23, RAB24, RAB30, RAB3A, RAB3IP, RAB40B, RAD9A, RALGPS1, RAP2A, RAPH1, RASSF4, RBBP9, RBFOX2, RCAN1, RCN3, RCOR2, RDX, REPS2, REXO5, RFESD, RFX2,
RGS9BP, RHOBTB2, RIMKLB, RIMS3, RING1, RND2, RNF130, RNF152, RNF41, RNFT2, ROGDI, RPA3, RPAP3, RPS6KA5, RRAGD, RRAS, RRBP1, RTN2, RTN3, RTN4, RTN4RL1, RUSC1, SAMD1, SAP30, SAPCD2,
SBF2, SCD, SCML2, SCPEP1, SCRN3, SEC24D, SEMA6C, SEPTIN3, SEPTIN4, SERAC1, SERPINI1, SERTAD3, SESN2, SEZ6L2, SHB, SHF, SHISA2, SIPA1L2, SLC12A2, SLC15A2, SLC16A11, SLC25A23, SLC25A36, SLC26A6, SLC29A1,
SLC2A3, SLC31A1, SLC35A2, SLC35D4, SLC37A4, SLC39A6, SLC41A2, SLC44A1, SLC4A11, SLC66A2, SLC6A4, SLC6A8, SLC8A2, SLC9A7, SLX4, SMAD6, SMARCD2, SMARCD3, SMIM10L2B, SMTN, SNAPC1, SNN, SNTA1, SNX30, SOCS3,
SORBS1, SOX12, SOX4, SPAG4, SPATS2, SPMAP2L, SPRED1, SPTBN4, SQLE, SRGAP2, SRGAP2B, SSX2IP, ST3GAL5, STARD3NL, STARD9, STAT1, STK36, STK40, STMN1, STPG1, STRADB, STRBP, STX1A, STX3, STX6,
STXBP1, SUDS3, SUV39H2, SV2A, SWAP70, SYAP1, SYNGAP1, SYNGR2, SYNGR3, SYT12, SYTL2, TBC1D16, TBC1D2, TBC1D20, TCF19, TCF7L2, TCP1, TDRKH, TEAD1, TEAD3, TEX2, TEX30, TFEB, TIGD3, TIGD4,
TIMP2, TLE6, TLN2, TM7SF2, TMC3, TMC4, TMCC2, TMED8, TMEM109, TMEM169, TMEM170B, TMEM25, TMEM256, TMEM38A, TMEM52, TMEM86A, TNF, TNFRSF12A, TOP2A, TOX4, TPMT, TPPP, TPX2, TRAF4, TRAPPC9,
TRIM3, TRIP10, TRNP1, TRO, TRPM5, TSEN34, TSHZ3, TSPAN7, TSPAN9, TTC21A, TTC7A, TTL, TTLL10, TUBA4A, TUBB2A, TUBB4A, TUBG1, TUFM, TUFT1, TULP3, TXNDC16, UBA3, UBE2H, UBE2T, UBE2W,
UBL4A, UBR7, UBTD2, ULBP2, UNC119, UNC13B, USP30, USP37, USP49, USP54, USP6NL, VASP, VAT1, VAV2, VDR, VSIG10L, WARS1, WASF1, WDR19, WDR31, WDR47, WDR7, WIPI1, WNK2, WNK3,
WNT11, YAP1, YBX2, ZBED4, ZCCHC17, ZCCHC24, ZDHHC3, ZDHHC9, ZFP41, ZFTA, ZHX3, ZMAT3, ZMIZ2, ZMYM2, ZMYND19, ZNF184, ZNF197, ZNF250, ZNF280C, ZNF311, ZNF324, ZNF324B, ZNF491, ZNF555, ZNF670,
ZNF709, ZNF768, ZNF778, ZNF789, ZNF799, ZNF850, ZNRD2, ZSCAN2, ZSCAN22

Down-regulated or lower (1040):
ABCC2, ABCC4, ABHD14A, ABLIM1, ABR, ACIN1, ACOT2, ACSL5, ACSL6, ACSS1, ACTN1, ACTR3C, ADCK1, ADCY7, ADD3, ADI1, ADORA2A, ADPRH, AEBP1, AFG1L, AGMAT, AGO4, AK5, AKAP13, AKAP8,
AKAP9, AKNA, AKR1C8, AKT1S1, ALDH16A1, ALDH5A1, ALG13, ALG8, ALKBH3, ALKBH8, AMPD3, ANAPC13, ANGEL2, ANK3, ANKAR, ANKH, ANKMY1, ANKRD18A, ANKRD44, ANP32B, AP1G2, AP4S1, AP5S1, APBA2, APBB1IP,
APOBEC3G, APOBR, APOL3, APOL6, AQP3, ARAF, ARAP1, ARB2A, ARFGAP2, ARFGEF1, ARHGAP1, ARHGAP15, ARHGAP25, ARHGAP27, ARHGAP30, ARHGAP45, ARHGAP9, ARHGDIA, ARHGDIB, ARHGEF1, ARHGEF11, ARHGEF18, ARHGEF2, ARHGEF5, ARHGEF6,
ARID1B, ARMC5, ARMC6, ARMH2, ARPC3, ASB1, ATF5, ATG13, ATM, ATP10A, ATP5MC2, ATP6V1E2, ATXN10, ATXN7, ATXN7L1, AUP1, AURKAIP1, AVEN, B3GALT2, B3GALT6, B3GLCT, B9D2, BAX, BAZ2B, BCLAF1,
BDH1, BICRAL, BIN1, BIN2, BLM, BMP1, BOD1, BORCS7, BPTF, BRCA1, BRD1, BRD9, BRPF3, BSN, BTBD6, BTN2A1, BTN3A3, C11orf68, C16orf54, C1orf162, C1orf54, C22orf23, C2CD2, C2CD5, CAMK2D,
CAMK4, CAPN1, CAPN2, CARD11, CARD6, CARD8, CARMIL2, CASD1, CASP1, CASP4, CASS4, CBY2, CC2D1B, CCDC136, CCDC146, CCDC59, CCL28, CCM2, CCNDBP1, CCNI2, CCR6, CD2, CD247, CD27, CD28,
CD3D, CD3E, CD4, CD40LG, CD44, CD52, CD53, CD6, CD79B, CD84, CD96, CDC25B, CDC42SE1, CDK13, CDK3, CDK5RAP2, CDKAL1, CELF2, CEP120, CERKL, CERS2, CES2, CFAP97, CFLAR, CFP,
CHD3, CHIC1, CHKB, CHST10, CHTOP, CIDEB, CIRBP, CLEC1B, CLEC2D, CLIP1, CLIP4, CLK4, CLMB, CLN3, CMPK1, CNPY3, COG7, COLEC11, COMMD10, COMT, COPG1, CORO1A, COX10, COXFA4L2, CPLANE1,
CPQ, CR1, CRACR2A, CREBBP, CRTAP, CSDE1, CSGALNACT1, CST7, CTCF, CTDSP2, CTPS2, CTRL, CTSO, CTSS, CUL1, CUL5, CUL7, CXCR4, CXCR5, CYB561D2, CYTH1, CYTIP, CZIB, DAZAP1, DAZAP2,
DCAF8, DCTD, DDX17, DDX19B, DDX27, DDX39B, DDX3Y, DDX5, DDX54, DDX60, DEAF1, DEF6, DELE1, DENND1C, DENND2D, DENND4B, DERA, DERL1, DGKA, DHRS4, DHRSX, DHX35, DHX37, DHX38, DIDO1,
DIP2C, DIS3L, DMAP1, DNAH1, DNAJA4, DNAJB12, DNAJB14, DNAJC5, DOCK10, DOCK11, DOCK2, DOCK8, DPEP2, DPH2, DPP3, DRC2, DROSHA, DTX3L, DUS3L, DUSP16, DUT, DXO, DYRK1A, DYRK2, ECHDC2,
ECPAS, ECSIT, EDEM1, EIF1, EIF2B5, EIF2D, EIF4G2, ELF2, ELK4, ELP6, EMB, EMG1, EMP3, ENTHD1, EPC1, EPC2, EPHA4, ERCC6L2, ERMAP, ERP27, ESR1, ESYT1, ETS1, EVI2B, EVL,
EXOC4, EXOSC10, FAIM, FAM169A, FAM217B, FANCD2, FANCM, FARS2, FBLN7, FBRS, FBXL17, FBXO4, FBXO5, FBXO7, FBXW4, FCMR, FCRL3, FERMT3, FEZ2, FGD3, FHIT, FIS1, FIZ1, FKBP11, FKRP,
FLOT2, FMNL1, FMO4, FNBP4, FNDC3A, FOXP3, FSAF1, FUCA2, FUT4, FYB1, GABPB2, GALC, GATAD1, GATB, GBE1, GCNT4, GIMAP2, GIMAP5, GIMAP6, GIMAP7, GLYCTK, GMEB2, GMFG, GMIP, GOLGA8M,
GPA33, GPATCH4, GPR171, GPR183, GPSM3, GPX7, GRAP, GRAP2, GRAPL, GTF2IRD2B, GTF3A, GTF3C2, GTF3C3, GTF3C6, H6PD, HAVCR1, HCFC1, HCLS1, HDAC7, HECTD1, HENMT1, HERC3, HERC6, HEXA, HGSNAT,
HIPK3, HIVEP2, HKDC1, HLCS, HMGB1, HMGN2, HNRNPK, HNRNPL, HNRNPUL1, HPS1, HSD17B11, HSF5, HYI, IBTK, ICAM3, IFI35, IFITM1, IKZF1, IKZF3, IL12RB1, IL16, IL23A, IL24, IL27RA, IL6R,
IL7R, ING5, INO80, INPP5D, INSYN2B, INTS3, INTS6L, IPO8, IQSEC1, IRAK1, IRF2BP2, IRF9, ISG20, ITCH, ITFG2, ITGA4, ITGA5, ITGAL, ITK, ITPA, ITSN2, IVD, JADE1, JADE2, JAK3,
JAML, JRK, KALRN, KAT5, KAT6B, KCNA3, KDELR3, KDM2A, KDM3B, KDM8, KLF2, KLF3, KLHDC7B, KLHL27, KLHL3, KLHL34, KLHL42, KRT2, KRTAP29-1, L3MBTL2, LAIR1, LANCL1, LAPTM5, LARP7, LARS2,
LAX1, LCK, LCP2, LDLRAP1, LEF1, LEPROTL1, LGALS3BP, LGALS8, LGALS9, LIMD1, LIMD2, LIMK2, LIN9, LITAF, LMO7, LPAR2, LPAR5, LPXN, LRCH3, LRRC8A, LRRN3, LSP1, LTAP1, LTB, LUC7L2,
MAF1, MAML2, MAN2A1, MAN2A2, MAP2K7, MAP3K1, MAP4K1, MAPK13, MAPKAP1, MARCHF10, MAU2, MAZ, MBNL3, MCCC2, MCM3AP, MCM5, MCPH1, MCRS1, MCUB, MDFIC, MED15, MED24, MEGF6, MEI1, MEPCE,
METAP1D, METTL4, MFNG, MFSD6, MGAT4A, MICALL1, MINAR1, MLH3, MLKL, MLST8, MMADHC, MON2, MPDU1, MPPE1, MRPL11, MRPL38, MRPL41, MRPL45, MRPL54, MRPL9, MSANTD3, MSL2, MSL3, MTHFD1L, MTHFD2L,
MTIF2, MTMR1, MTR, MTSS1, MTX1, MTX3, MX2, MYBBP1A, MYC, MYDGF, MYO15B, MYO7B, N4BP2L2, NAALADL1, NAGPA, NAIF1, NCF4, NCKAP1L, NCOA2, NCOA7, NCOR2, NCSTN, NDUFB2, NEK8, NEMF,
NEMP2, NFYC, NHEJ1, NHLRC1, NHLRC3, NINJ2, NIPAL2, NIPSNAP2, NLRC3, NLRP1, NLRP4, NLRX1, NMI, NOD1, NOL12, NPRL3, NR1D2, NR1H2, NR2C2, NRDE2, NRROS, NSD1, NSMAF, NT5C, NUBP2,
NUDT15, NUF2, NUMA1, NUP205, OCIAD2, OGFOD3, OLFM2, OPA3, OXNAD1, P2RX4, P4HTM, PAN3, PARP14, PARP15, PARP4, PARP8, PARVG, PATZ1, PBXIP1, PCBD1, PCBP1, PCED1A, PCED1B, PCGF1, PCGF3,
PCIF1, PDE3B, PDE6B, PDHB, PDIA5, PDLIM2, PDSS2, PEMT, PER2, PER3, PEX2, PFDN1, PGAP3, PGBD2, PGGT1B, PGLS, PHACTR2, PHF1, PHF11, PHF19, PHF2, PHF8, PICK1, PIGB, PIGG,
PIGO, PIK3CA, PIK3CG, PIK3IP1, PITPNC1, PITPNM2, PIWIL4, PKN2, PLAC8, PLCB2, PLCL2, PLEKHA3, PLK3, PLK4, PLOD3, PLPP5, PMEL, PMF1-BGLAP, PMM2, PNKD, POGK, POGLUT3, POLE4, PON2, POU6F1,
PPCS, PPP2R1A, PPP3CC, PPP4R3A, PRAG1, PRDM10, PRDM11, PRKACB, PRKAR1B, PRKCA, PRKCH, PRKCQ, PROC, PRORP, PRR33, PSMB10, PSTPIP1, PTMA, PTPN14, PTPN2, PTPN4, PTPN6, PTPRC, PTPRCAP, PTPRU,
PTRHD1, PVRIG, PXDN, PYCARD, PYHIN1, PYM1, QRSL1, QTRT1, RAB43, RABEP2, RABGGTA, RABL3, RAD51D, RAPGEF6, RASA2, RASA3, RASAL3, RASGRF2, RASGRP1, RASGRP2, RASSF3, RBM19, RBM22, RBM23, RBM3,
RBM33, RBM39, RBM43, RBM5, RCAN1, RCAN3, RCC1L, RCCD1, RCN1, RCSD1, RENBP, REPIN1, RERE, RESF1, RGCC, RGS14, RHOH, RIN3, RINL, RIPK3, RIPOR2, RMDN2, RNASEH2B, RNASEL, RNF103-CHMP3,
RNF125, RNF220, RNLS, RNPEPL1, RPAP1, RPRD2, RPTOR, RPUSD4, RSRC2, RTKN2, RTL6, RTP4, RXRB, RYR3, S100A13, S100A4, S100A6, S1PR1, S1PR4, SAFB2, SAMD9, SAMHD1, SASH3, SATB1, SBNO2,
SCML4, SCRN2, SEC61A1, SELENOH, SELL, SELPLG, SEMA6A, SENP6, SEPSECS, SEPTIN1, SERPINB1, SETDB1, SFSWAP, SGF29, SGK3, SH2D1A, SHISAL2A, SIDT1, SLA2, SLAMF1, SLC12A6, SLC16A6, SLC16A7, SLC22A5, SLC25A15,
SLC25A26, SLC25A43, SLC25A45, SLC35C1, SLC35D2, SLC35H1, SLC36A4, SLC38A1, SLC38A5, SLC39A10, SLC39A11, SLC5A10, SLC5A6, SLC6A16, SLC6A9, SLC7A6, SLC9B2, SLFN12L, SLFN14, SLTM, SMAD4, SMAGP, SMARCAL1, SMARCB1, SMC1A,
SMG5, SMYD2, SMYD5, SNRPN, SNTB1, SNX8, SNX9, SORBS3, SORCS3, SORL1, SOX30, SPATA13, SPATA20, SPCS3, SPNS1, SPOCK2, SPRYD4, SREK1, SRSF1, SRSF6, SRSF7, SRSF8, ST20-MTHFS, ST3GAL1, ST6GAL1,
STAG2, STAM2, STAMBPL1, STAT5A, STAT6, STING1, STK10, STK11IP, STK38, STXBP5, SUMO2, SUN2, SUPT3H, SUSD1, SVIL, SYCP2, SYNE1, SYNE3, SYNJ2BP, SYS1, TACC3, TAF1, TAGAP, TANGO6, TAPBPL,
TARP, TASOR, TBC1D10C, TBC1D5, TBC1D9B, TBXAS1, TCERG1, TCF25, TCF7, TCP11L2, TDRD3, TEN1, TENM1, TESPA1, TGFBR2, TGIF1, THEMIS, THG1L, THOC6, THUMPD2, TIAM1, TIGIT, TIMCC, TIMD4, TIMP1,
TIPE2, TIRAP, TLE5, TLK1, TLR1, TM2D1, TMBIM4, TMC6, TMC8, TMCO4, TMED1, TMEM117, TMEM132E, TMEM154, TMEM18, TMEM185B, TMEM204, TMEM209, TMEM216, TMEM222, TMEM229B, TMEM268, TMEM272, TMEM35B, TMEM62,
TMEM63A, TMEM87A, TMEM94, TMSB4Y, TNFRSF13C, TNFRSF14, TNFRSF25, TNFSF8, TNIP2, TNRC18, TOE1, TP53, TRABD2A, TRAF1, TRAF3IP2, TRAF3IP3, TRAPPC10, TRAT1, TREML2, TRIM21, TRIM22, TRIM44, TRIM56, TRIM8, TRIOBP,
TRMO, TRMT11, TRMT2B, TRMT61A, TRMU, TRPV2, TSC1, TSSC4, TTC16, TTC22, TTC24, TTC27, TTC31, TTC39C, TUBGCP3, TXK, TXNDC15, TXNRD2, TYW3, U2AF2, UBA7, UBASH3A, UBE2Q2, UBE2Z, UBTF,
UFC1, ULK3, UNC13D, UNK, UQCC1, URGCP, URM1, USF2, USP13, USP5, USP9Y, UTP20, UTY, VILL, VNN2, VPS35L, VPS52, VRK2, VSIG1, WAS, WDR11, WDR13, WDR33, WDR45, WDR81,
WIPF1, XYLT1, YARS2, YDJC, YJU2, ZAP70, ZBED1, ZBED11, ZBED2, ZBED5, ZBTB1, ZBTB14, ZBTB18, ZBTB2, ZBTB3, ZBTB38, ZC3H4, ZC3H7B, ZC3HC1, ZCCHC10, ZCWPW1, ZDHHC21, ZFAT, ZFP37, ZFP64,
ZFX, ZFY, ZHX2, ZKSCAN7, ZMYND11, ZMYND8, ZNF101, ZNF185, ZNF202, ZNF236, ZNF24, ZNF276, ZNF280D, ZNF33A, ZNF33B, ZNF354C, ZNF362, ZNF395, ZNF41, ZNF414, ZNF469, ZNF518A, ZNF519, ZNF582, ZNF619,
ZNF621, ZNF630, ZNF652, ZNF655, ZNF689, ZNF708, ZNF747, ZNF783, ZNF787, ZNF830, ZNF85, ZSCAN29, ZWINT, ZXDA, ZZZ3
